Organism: Mus musculus
Source: Enrichr library Drug Perturbations from GEO
Set type: genes differentially expressed after treatment with a drug or compound
Resource: http://www.ncbi.nlm.nih.gov/geo/

Up-regulated or higher (288):
Gm6788, Mat2a, Rpl21, Rpl19, Ackr3, Hoxb5os, Acaa1b, Umod, Rpl7a, Rps20, Aqp2, Uba52, H2bc4, Chordc1, Ceacam1, Hmgcs1, Ces1f, Ndufv2, Gm16409, Angptl4, Mdk, Fkbp2, Rpl6, Gm10268, D8Ertd738e,
Eif4a2, Gm10335, Pdk4, Gk, Hbb-b1, Fam107a, Gm12508, LOC100044627, G6pc1, Serpinh1, Hsph1, H1f2, Gabarapl1, Acnat2, Nudt4, Hmgcs2, Eci1, Hsp90aa1, Abcc3, Acadm, E430024C06RIK, Kng1, Slc17a3, Defb1, Dstn,
Rpl17-ps9, Pdia3, Rpl37rt, Bdh1, Ppib, Eif5, Npy, Ppic, Rpl5, Rpl7, LOC100048552, Gpm6a, Atp11a, Cyp24a1, Rnaset2b, Rps14, Tsc22d1, Pck1, S100a11, Rps5, Rplp2, Ubc, Kyat3, Eci3, Mknk2,
H2bc13, Itgb8, Rps15a, Lypla1, Psap, Aldh8a1, Creld2, Eef1b2, Rps11, 1200016E24RIK, Apoe, Stt3b, Ehhadh, Rps17, Csrp2, Rps13, Rpl31-ps17, Asah1, Serpina1f, Acot1, Rps18, LOC100504949, Pdzk1, Sgk1, Ndufb4c,
Snrpd2, Slc15a2, Rpl27a, Pabpc1, Slc6a18, Rpl37a, Manf, Gm10269, Pex11a, 2410006H16Rik, Slc7a12, Ces1d, Rpl10, Nat8, Glul, Rpn1, Guca2b, Rpl10a, Sumo1, Rpl14, Nat8f5, Aqp1, Rps28, Hsp90ab1, Ctsh,
Sult1d1, Sult1a1, Pkp4, Rpl36al, Nckap1, Rpsa, Mep1b, Acy1, Pdcd5, Srsf5, Rpl13a, Sephs2, Bag1, Atp5f1e, Hspd1, Frmd4b, Ahcy, Eci2, Nudt19, Rpl32, Cldn2, Errfi1, Rps18-ps6, Rps15, Xbp1,
Clu, Rps27a, Rpl11, Acot7, Gm8225, Cndp2, H4c3, Hsp90b1, Ncoa4-ps, B2m, Adh1, Ghr, Tmem207, Saraf, Wfdc2, Hspa5, Rpl4, Hba-a2, Fau, Cth, Cst3, Npm1, Cyp4a10, P3h2, Klhl9,
Ppp1r1a, Rpl41, Slc3a1, Rps3, B130021B11Rik, Rpl23a, Uqcrc2, Gm12191, Tnfrsf21, Igkv6-23, Rhoq, Rps21, Rps7, H2-T23, Rpl31-ps12, Rpl35, Rpl36, Rps3a1, Rpl24, Slc22a19, Rps10, Hspb1, Herpud1, Vnn1, Gm6402,
Igf2, Efhd1, Ptges3, Pcbp2, Laptm4b, Rps19, Calr, Uqcrfs1, Defb29, Lrp2, Rps2, Sat1, Gramd1b, Cd24a, Rpl35a, Mgp, Rps9, Cyp4a14, Rpl26, Ssr3, Rtraf, Rplp0, Rpl23, Tma7, Eif3f,
Depp1, Rpl12, Mrps6, Hax1, Rps6-ps4, Eps8, Slc5a10, Slc22a7, Rpl22, Slco1a6, Myl12a, Kcnk1, 1200015M12Rik, GM19420, LOC100503055, Rpl14-ps1, Rpl13, Rps23, Abcd3, Slc16a9, Rpl18, Rpl9, Rps27rt, Kap, Rheb,
Slc25a20, Ly6c1, Prnp, Rps8, Ly6a, Aadat, Ubb-ps, Rpl8, Acadl, Rack1, Rpl18a, Esam, Cryab, Gclm, Rpl17-ps10, Slc5a3, Ndrg1, Gm10709, Nceh1, Tns1, Ech1, Gm3579, Nr1h4, Rps24, Rpl39-ps1,
Rpl34, Clcnka, Ndufa7, Txnip, Slc17a1, Slc12a1, Naca, Rpl28, Rps12, Acox1, Wfdc15b, Cct5, Nap1l1

Down-regulated or lower (312):
0610005C13Rik Aass Abat Abcg2 Abhd14b Acaa2 Acat1 Acsm2 Actb Actg1 Acy3 Adhfe1 Adipoq AI314604 Akr1a1 Akr1b1 Akr1c21 Akr7a5 Alad Alb Aldh4a1 Aldh6a1 Aldh9a1 Aldob Alpl
Anapc13 Dao Apeh Apom Aprt Arl3 Arl6ip1 Ascc1 Asl Aspdh Ass1 Atp5f1d Atp5mc3 Atp5me Atp5mf Atp5mj Atp5pb Atp5pf Atp6v0c Atp6v1f Atp6v1g1 AU022434 AW549877 B3galnt1 BC031181
BC038268 BC089597 BC094435 Bhmt Bkgd Bnip3 C1qbp Ca14 Ca2 Ca3 Cat Cda Cdhr5 Cela1 Cfd Cfl1 Chchd2 Cidea Cideb Cisd3 Cks2 Clec2h Clk1 Cltrn Cmbl
Coa3 Comt Cox14 Cox4i1 Cox6a1 Cox6b1 Cox6c Cox7a2 Cox8b Coxfa4 Cryl1 Ctnnb1 Cyb5a Cyb5b Cyba Cyc1 Cyp2d26 Cyp2e1 Cyp4b1 D630023F18Rik Dab2 Dazap2 Dbi Dbp Dcxr
Ddt Degs1 Dnajb1 Dnajc12 Dnajc15 Dnase1 Dpep1 Dusp1 Dync1h1 Eef1a1 Egr1 Eif1 Eif5a Enpep Ephx2 Erdr1x Etfa Ethe1 Fabp4 Fah Fam151a Fbp1 Fmo1 Fnip2 Folr1
Ftl1 Ftl2-ps Fut9 Fxyd2 Gabrb3 Galnt11 Gapdh Gas2 Gatm Gcsh Galt Gjb2 Cycs Gm16374 GM19558 GM20253 Gm3150 Gm5526 Gpx1 Gpx3 Gpx4 Grhpr Gsta1 Gsta2 Gstp1
Gstt2 Gstz1 Hadh Hao2 Hgd Higd2a Hint2 Hnrnpk Hpd Hsd3b4 Hspa1b Hspa8 Id1 Id2 Idh1 Ier3 Ifi27 Ifi27l2a Igfbp4 Igfbp5 Igsf11 Inmt Ivns1abp Kcnj15 Keg1
Kl Klk1b9 Kmo L2hgdh Lactb2 Lamtor1 Lamtor5 Lgmn LOC100503721 Malat1 Mela Mfsd1 Micos10 Miox Mrpl12 Mrpl24 Msrb1 Mthfd1 Mtx1 Nat8f1 Ndufa13 Ndufa2 Ndufa8 Ndufb3 Ndufc1
Ndufv3 Neat1 Nme2 Nox4 Npl Nsfl1c Oaz1 Oaz1-ps Odc1 Id3 Pabpn1 Pah Papss2 Pcbd1 Pdzk1ip1 Pfn1 Phyh Pipox Plekhb2 Pls1 Polr2k Ppia Prdx1 Prdx3 Pkd2
Prodh Prodh2 Prom1 Psmb6 Psmd3 Pth1r Qdpr Ren1 Rida Rnase4 Zfp36 Rpl36a Rplp1 Rps29 Rsrp1 S100g Sap30 Scand1 Sdhc Sdhd Sec23b Selenbp1 Selenop Spp1 Slc12a3
Slc13a1 Slc22a1 Slc22a22 Slc22a23 Slc22a8 Slc25a10 Slc25a11 Slc25a3 Slc25a36 Slc25a4 Slc26a4 Slc27a2 Slc2a2 Slc2a5 Slc34a1 Slc34a3 Slc37a4 Slc3a2 Slc40a1 Slc47a1 Slc4a4 Slc51a Slc5a2 Slc67a1 Slc6a19
Slc6a8 Slc7a7 Slc7a8 Slc7a9 Smdt1 Smpdl3a Sod3 Spink1 Spp2 Sptssa Suclg1 Sult1c2 Tcn2 Tinag Tkt Tmbim6 Tmem106a Tmem147 Tmem174 Tmem205 Tmem64 Trappc2l Tstd1 Ttc36 Ttr
Tuba1b Ucp1 Ugt1a10 Ugt2b38 Uqcr11 Uqcrb Uqcrc1 Uqcrq Vamp8 Xist Xpnpep1 Xylb

Gene list: ubiquinol 9962735 mouse GSE15129 sample 3459
Study: GSE15129
